Organism: Homo sapiens
Source: Enrichr library FANTOM6 lncRNA KD DEGs
Set type: genes differentially expressed after knockdown, knockout, mutation or overexpression of the named gene
Resource: https://fantom.gsc.riken.jp/6/

Down-regulated or lower (8):
COL3A1 ATP11C CD274 RN7SK RN7SKP91 RGS4 USP34 PABPC1

Gene set: RP3-510D11.2-ASO_G0234546_02-DEGs
